# CPC002 HCC515 6H-nsc 632839 hydrochloride-10.0

Organism: Homo sapiens
Source: Enrichr library LINCS L1000 Chem Pert
Set type: genes differentially expressed after treatment with a drug or compound
Resource: https://clue.io/

Up-regulated or higher (164):
AASS, ABCA1, ABO, ABRAXAS2, ADCY2, ADRA1A, AJAP1, AKAP8L, AKAP9, ALDOB, AMPD2, AMT, AMZ2, ANKRD10, ANKRD12, ANKRD36BP2, ANP32A, ANXA4, AOC4P, AP2S1, AP3S2, APAF1, APEH, APOM, APOO,
ASRGL1, ATAD3A, ATG13, ATG4B, ATP6V1E1, ATXN7L1, AURKA, AZGP1P1, BAP1, BAZ2A, BBX, BCL11A, BNC2, BSPRY, BTG3, C11ORF48, C5, C6orf62, CA12, CACNA1D, CALCRL, CALM3, CAT, CCL25, CCND3,
CD40, CD81, CD84, CD86, CDHR1, CDON, CHAF1B, CLN3, CNGB3, CNTN1, COL1A1, COPS7A, CRKL, CYLD, CYP2A7, CYP2J2, CYP46A1, DCUN1D4, DDX60, DGCR11, DICER1, DMPK, DNAJA3, DSG2, DYNC1LI1,
E2F4, EED, ELAC2, EP300, EPOR, ERGIC3, ERLIN1, ESR1, FAM234B, FBL, FBXL12, FNBP1, FOXC2, FOXP3, FUT6, G6PC2, GALNT11, GAPDH, GAS2, GLRA3, GNA15, GNAS, GTF2E2, GYG2, HADHA,
HCRT, HEMK1, HERC6, HLF, HLTF, HNF4G, HOMER2, HSP90B1, HSPH1, HTATSF1, IGHM, ITGB3, KAT6A, KATNB1, KHDRBS3, KLHL21, KNL1, LAP3, LARP4, LOXL1, LSM5, LYRM1, MELK, MNAT1, MPIG6B,
NREP, NUSAP1, PAPPA2, PCM1, PHGDH, PLCB3, PLXNA1, PODNL1, POLG2, PPARG, PRY, PSIP1, PTK2B, RBM15B, REG1CP, RER1, RETREG2, RFPL2, RHOV, RITA1, RTCB, SH3BP5, SIKE1, SLC27A3, SLC35A1,
SOX11, STIMATE, STK25, SYNGR3, TFDP2, TIMP2, TMCC1, TMCO1, TMEM258, TOMM70, TRAPPC11, UBE2C, UBE3B, ZNF586

Down-regulated or lower (110):
- CHRNA4 (cholinergic receptor nicotinic alpha 4 subunit)
- ZSCAN12 (zinc finger and SCAN domain containing 12)
- SPAG7 (sperm associated antigen 7)
- CARTPT (CART prepropeptide)
- AKAP13 (A-kinase anchoring protein 13)
- APRT (adenine phosphoribosyltransferase)
- RABEPK (Rab9 effector protein with kelch motifs)
- ZYX (zyxin)
- ACOX1 (acyl-CoA oxidase 1)
- HTR5A (5-hydroxytryptamine receptor 5A)
- NAV2 (neuron navigator 2)
- ANK2 (ankyrin 2)
- L1CAM (L1 cell adhesion molecule)
- HESX1 (HESX homeobox 1)
- CEND1 (cell cycle exit and neuronal differentiation 1)
- CALM1 (calmodulin 1)
- ADD3 (adducin 3)
- B4GALT7 (beta-1,4-galactosyltransferase 7)
- CCDC33 (coiled-coil domain containing 33)
- LMX1B (LIM homeobox transcription factor 1 beta)
- IL27RA (interleukin 27 receptor subunit alpha)
- CCR1 (C-C motif chemokine receptor 1)
- NPR2 (natriuretic peptide receptor 2)
- COPS7B (COP9 signalosome subunit 7B)
- KIAA0509
- GABBR2 (gamma-aminobutyric acid type B receptor subunit 2)
- CCDC40 (coiled-coil domain 40 molecular ruler complex subunit)
- OGFRL1 (opioid growth factor receptor like 1)
- PCLAF (PCNA clamp associated factor)
- APOOL (apolipoprotein O like)
- COPZ1 (coat protein complex I subunit zeta 1)
- NUDT18 (nudix hydrolase 18)
- NRSN2 (neurensin 2)
- ASGR1 (asialoglycoprotein receptor 1)
- PIN1P1 (peptidylprolyl cis/trans isomerase, NIMA-interacting 1 pseudogene 1)
- GM2A (ganglioside GM2 activator)
- AFF1 (ALF transcription elongation factor 1)
- AREG (amphiregulin)
- CARMIL1 (capping protein regulator and myosin 1 linker 1)
- ZZEF1 (zinc finger ZZ-type and EF-hand domain containing 1)
- L1TD1 (LINE1 type transposase domain containing 1)
- XBP1 (X-box binding protein 1)
- COPS8 (COP9 signalosome subunit 8)
- ADCK2 (aarF domain containing kinase 2)
- IL22RA1 (interleukin 22 receptor subunit alpha 1)
- RAC2 (Rac family small GTPase 2)
- ZNF821 (zinc finger protein 821)
- BHLHE40 (basic helix-loop-helix family member e40)
- CNOT3 (CCR4-NOT transcription complex subunit 3)
- PDE4DIP (phosphodiesterase 4D interacting protein)
- CDC14A (cell division cycle 14A)
- ACAA2 (acetyl-CoA acyltransferase 2)
- DNASE2 (deoxyribonuclease 2, lysosomal)
- NRTN (neurturin)
- ADCY9 (adenylate cyclase 9)
- IL1R1 (interleukin 1 receptor type 1)
- CA4 (carbonic anhydrase 4)
- IPO13 (importin 13)
- DFFB (DNA fragmentation factor subunit beta)
- ZNHIT2 (zinc finger HIT-type containing 2)
- API5 (apoptosis inhibitor 5)
- CACNB1 (calcium voltage-gated channel auxiliary subunit beta 1)
- IFI44L (interferon induced protein 44 like)
- CTAGE11P (CTAGE family member 11, pseudogene)
- DTX2 (deltex E3 ubiquitin ligase 2)
- ITGBL1 (integrin subunit beta like 1)
- LDOC1 (LDOC1 regulator of NFKB signaling)
- LMAN1L (lectin, mannose binding 1 like)
- DIDO1 (death inducer-obliterator 1)
- PROM1 (prominin 1)
- CAPN10 (calpain 10)
- FDFT1 (farnesyl-diphosphate farnesyltransferase 1)
- CDH6 (cadherin 6)
- EPB41L1 (erythrocyte membrane protein band 4.1 like 1)
- AKTIP (AKT interacting protein)
- ACSBG1 (acyl-CoA synthetase bubblegum family member 1)
- H2BC8 (H2B clustered histone 8)
- TNFRSF25 (TNF receptor superfamily member 25)
- TUBB6 (tubulin beta 6 class V)
- CD164 (CD164 molecule)
- PIGF (phosphatidylinositol glycan anchor biosynthesis class F)
- MTCL1 (microtubule crosslinking factor 1)
- DYRK1B (dual specificity tyrosine phosphorylation regulated kinase 1B)
- EHMT1 (euchromatic histone lysine methyltransferase 1)
- SRCAP (Snf2 related CREBBP activator protein)
- OCM2 (oncomodulin 2)
- KCTD14 (potassium channel tetramerization domain containing 14)
- HDAC6 (histone deacetylase 6)
- BCLAF1 (BCL2 associated transcription factor 1)
- CNOT8 (CCR4-NOT transcription complex subunit 8)
- ZSCAN16 (zinc finger and SCAN domain containing 16)
- CCL5 (C-C motif chemokine ligand 5)
- ANKRD26 (ankyrin repeat domain 26)
- PTPRC (protein tyrosine phosphatase receptor type C)
- CD3E (CD3 epsilon subunit of T-cell receptor complex)
- ZNF783 (zinc finger protein 783)
- ASCL3 (achaete-scute family bHLH transcription factor 3)
- CADM4 (cell adhesion molecule 4)
- GPD2 (glycerol-3-phosphate dehydrogenase 2)
- EIF1 (eukaryotic translation initiation factor 1)
- ATP2B1 (ATPase plasma membrane Ca2+ transporting 1)
- ITCH (itchy E3 ubiquitin protein ligase)
- ATF5 (activating transcription factor 5)
- ZNHIT6 (zinc finger HIT-type containing 6)
- DPT (dermatopontin)
- CHL1 (cell adhesion molecule L1 like)
- ZNF79 (zinc finger protein 79)
- CDKN2D (cyclin dependent kinase inhibitor 2D)
- GFAP (glial fibrillary acidic protein)
- KCNJ16 (potassium inwardly rectifying channel subfamily J member 16)
